# CPC014 HCC515 6H-BRD-K50387473-10.0

Organism: Homo sapiens
Source: Enrichr library LINCS L1000 Chem Pert
Set type: genes differentially expressed after treatment with a drug or compound
Resource: https://clue.io/

Up-regulated or higher (60):
- ACAA2 (acetyl-CoA acyltransferase 2)
- AICDA (activation induced cytidine deaminase)
- APOE (apolipoprotein E)
- APOF (apolipoprotein F)
- AQP1 (aquaporin 1 (Colton blood group))
- ARHGAP12 (Rho GTPase activating protein 12)
- ATP5PF (ATP synthase peripheral stalk subunit F6)
- BCL6 (BCL6 transcription repressor)
- BMERB1 (bMERB domain containing 1)
- C11orf71 (chromosome 11 open reading frame 71)
- C5 (complement C5)
- CALCRL (calcitonin receptor like receptor)
- CCDC59 (coiled-coil domain containing 59)
- CCND2 (cyclin D2)
- CEP104 (centrosomal protein 104)
- CEP68 (centrosomal protein 68)
- CFH (complement factor H)
- CLU (clusterin)
- CNPPD1 (cyclin Pas1/PHO80 domain containing 1)
- DTNA (dystrobrevin alpha)
- EEF1D (eukaryotic translation elongation factor 1 delta)
- EI24 (EI24 autophagy associated transmembrane protein)
- ELF5 (E74 like ETS transcription factor 5)
- ENSA (endosulfine alpha)
- FAH (fumarylacetoacetate hydrolase)
- FBXO24 (F-box protein 24)
- HAVCR1 (hepatitis A virus cellular receptor 1)
- HMOX2 (heme oxygenase 2)
- HSPH1 (heat shock protein family H (Hsp110) member 1)
- IGFBP1 (insulin like growth factor binding protein 1)
- IGHM (immunoglobulin heavy constant mu)
- INPP4B (inositol polyphosphate-4-phosphatase type II B)
- KERA (keratocan)
- KLHL9 (kelch like family member 9)
- LEPR (leptin receptor)
- MAN2B1 (mannosidase alpha class 2B member 1)
- MAP3K4 (mitogen-activated protein kinase kinase kinase 4)
- MIA2 (MIA SH3 domain ER export factor 2)
- MLLT11 (MLLT11 transcription factor 7 cofactor)
- NAP1L1 (nucleosome assembly protein 1 like 1)
- NCK2 (NCK adaptor protein 2)
- NFIB (nuclear factor I B)
- NOP14-AS1 (NOP14 antisense RNA 1)
- NPHP4 (nephrocystin 4)
- NSG2 (neuronal vesicle trafficking associated 2)
- ODR4 (odr-4 GPCR localization factor homolog)
- PHC1 (polyhomeotic homolog 1)
- PNP (purine nucleoside phosphorylase)
- PRCP (prolylcarboxypeptidase)
- RAD50 (RAD50 double strand break repair protein)
- RASA1 (RAS p21 protein activator 1)
- RASGRF1 (Ras protein specific guanine nucleotide releasing factor 1)
- SHTN1 (shootin 1)
- TAF1A (TATA-box binding protein associated factor, RNA polymerase I subunit A)
- TCF12 (transcription factor 12)
- WNT7A (Wnt family member 7A)
- WSB2 (WD repeat and SOCS box containing 2)
- ZNF862 (zinc finger protein 862)
- ZNF91 (zinc finger protein 91)
- ZWILCH (zwilch kinetochore protein)

Down-regulated or lower (56):
- BCR (BCR activator of RhoGEF and GTPase)
- EHMT1 (euchromatic histone lysine methyltransferase 1)
- CACNB1 (calcium voltage-gated channel auxiliary subunit beta 1)
- ATP5MG (ATP synthase membrane subunit g)
- EIF3M (eukaryotic translation initiation factor 3 subunit M)
- APEH (acylaminoacyl-peptide hydrolase)
- ARAP3 (ArfGAP with RhoGAP domain, ankyrin repeat and PH domain 3)
- GPAA1 (glycosylphosphatidylinositol anchor attachment 1)
- ADCY9 (adenylate cyclase 9)
- SGF29 (SAGA complex associated factor 29)
- DPF2 (double PHD fingers 2)
- ZNF768 (zinc finger protein 768)
- FAM149B1 (family with sequence similarity 149 member B1)
- GATA3 (GATA binding protein 3)
- SYNE2 (spectrin repeat containing nuclear envelope protein 2)
- EHD1 (EH domain containing 1)
- CISD1 (CDGSH iron sulfur domain 1)
- GRM4 (glutamate metabotropic receptor 4)
- AKR7A3 (aldo-keto reductase family 7 member A3)
- KDELR2 (KDEL endoplasmic reticulum protein retention receptor 2)
- CCL5 (C-C motif chemokine ligand 5)
- AREG (amphiregulin)
- B3GALT1 (beta-1,3-galactosyltransferase 1)
- RECK (reversion inducing cysteine rich protein with kazal motifs)
- GNPDA1 (glucosamine-6-phosphate deaminase 1)
- DEXI (Dexi homolog)
- ATG3 (autophagy related 3)
- FAM153A (family with sequence similarity 153 member A)
- EPS8 (EGFR pathway substrate 8, signaling adaptor)
- PHKB (phosphorylase kinase regulatory subunit beta)
- CBS (cystathionine beta-synthase)
- DAXX (death domain associated protein)
- AQP1 (aquaporin 1 (Colton blood group))
- JMJD6 (jumonji domain containing 6, arginine demethylase and lysine hydroxylase)
- ASMT (acetylserotonin O-methyltransferase)
- AKR1C1 (aldo-keto reductase family 1 member C1)
- ATP2C1 (ATPase secretory pathway Ca2+ transporting 1)
- ARID4B (AT-rich interaction domain 4B)
- ANXA11 (annexin A11)
- AP3D1 (adaptor related protein complex 3 subunit delta 1)
- ABCC6 (ATP binding cassette subfamily C member 6)
- CLDN7 (claudin 7)
- LDB3 (LIM domain binding 3)
- ADM (adrenomedullin)
- DRAM1 (DNA damage regulated autophagy modulator 1)
- AGK (acylglycerol kinase)
- ARPC2 (actin related protein 2/3 complex subunit 2)
- SMNDC1 (survival motor neuron domain containing 1)
- GFI1B (growth factor independent 1B transcriptional repressor)
- EMC7 (ER membrane protein complex subunit 7)
- DDR1 (discoidin domain receptor tyrosine kinase 1)
- PCM1 (pericentriolar material 1)
- AURKA (aurora kinase A)
- FDFT1 (farnesyl-diphosphate farnesyltransferase 1)
- ARHGAP26 (Rho GTPase activating protein 26)
- NR1H2 (nuclear receptor subfamily 1 group H member 2)
